Set: LY-294002-6987
Species: Homo sapiens
Database: Harmonizome dataset CMAP Signatures of Differentially Expressed Genes for Small Molecules
Set type: small molecule perturbation
Association: gene-small molecule associations by differential expression of gene following small molecule perturbation
Measurement: gene expression by microarray

Increased expression (98):
MYL11 SIK1 PIGN CRIPT MARF1 HBP1 BNIP3L TK2 PRDX2 RSL1D1 FLJ11292 MALT1 GLYR1 CCDC28A ANKRA2 CCNG2 SAMD4A NF2 DOK5 DACH1 GM2A RBP4 HSD17B11 SIK3 TACC1
RPS6KA5 KLHL24 MED12 H2BC17 RTN2 TMPRSS2 ANKRD26 SFI1 MZF1 BTG1 CD70 HOXC10 NEBL ZNF862 MAPT SMAD3 TMEM63A ANKZF1 YPEL1 ZC3H7B CALHM2 BCL6 TTLL1 LSM4 SMARCA2
MED6 PLAGL1 ING4 H3C10 CTBP2 ODAD2 REPS2 PTPN21 PML KATNB1 RAB11B KLHL22 TRAPPC9 BAZ2B ECE1 FEZ1 F11R IRS2 H2BC21 GRB7 ESR1 H2BC4 DGKQ FAXDC2 PNRC1
SIDT2 SH3BP2 RIN2 GSTA4 LRRC40 RCAN3 UBTD1 PIK3IP1 TDRKH SORL1 STON1 LIME1 SIRT3 EXD3 GLS SERPINI1 JAG1 N4BP3 DEPTOR COQ8A KRT8P12 TXNIP RNF19B

Decreased expression (98):
ARHGAP10, ARMC7, ATAD2B, ATAD3A, ATAD5, B4GALNT1, BAG2, BTF3P12, C2CD2, CAPN15, CARD8, CCDC86, CCDC88C, CDK3, CHAC1, CHEK2, CHKB, CHUK, CISH, CLN6, CTPS1, DCAF17, DDIT3, DDX6, DENND1B,
DNAJA1, DYRK4, EGR3, EIF5A2, FABP5, FAM30A, FARSA, FJX1, FKBP10, FKBP14, FSD1, FUT1, GALK1, GHR, GLB1L2, GMIP, GNB1L, GRWD1, H1-3, HEATR3, HELLS, HSD17B1, IL17RB, INAVA, IPPK,
JMJD4, LPGAT1, MAGEF1, MATCAP2, MLLT11, NUP58, ORC1, P2RY2, PACSIN3, PANX1, PARD6A, PELP1, PHLDA2, PIGL, PREB, PTPN9, RAB35, RAB8B, RAD54L, RAI14, RARS1, RBL1, RFTN1, RGS19, RHOBTB1,
RPUSD2, RRP15, RRP9, RRS1, S100A4, SALL2, SERTAD3, SLC22A5, SMPDL3B, SMYD5, SPHK1, SUV39H2, SYT17, TIMM50, TIPIN, TLCD3A, TRAF5, TTC27, UBQLN4, URB2, USP5, YRDC, ZC3H12A
